# Topotecan (hydrochloride)_SNU-1

Organism: Homo sapiens
Source: Harmonizome dataset Tahoe Therapeutics Tahoe 100M Perturbation Atlas
Set type: drug perturbation
Association: gene-drug perturbation associations by differential expression of gene following drug perturbation
Measurement: gene expression by RNA-seq

Topotecan (hydrochloride) perturbation in SNU-1 cell line (Tahoe Therapeutics)

Increased expression (100):
TMSB4X EEF2 PTMA MDM2 ENO2 EIF4A2 CRIM1 SRRM2 GNPDA1 FLNB SAMD4A HSPA9 ZNFX1 PLEKHA4 PLXNA1 RPL7A HSPA8 PPP1R15A ACTG1 WSB1 GBE1 EIF4B RPL3 MTHFD1L NFKB2
DNAJC5 HLA-B EIF3A B2M HIVEP2 STAT1 DDB2 EEF1A1 CD47 YEATS2 POLR2A TNFRSF10B TAF15 PNISR FAM13A PYGB PRPF38B APP FAT1 OGA TBC1D22A TMEM65 MYOF AMOTL2 LOXL3
FBLN2 UBR4 EPS8 FNIP1 INSIG2 EEF1G FLNA CALR OGT KDM3A PARP6 ANKRD36 DYNC1H1 RPL37A DDX39B GLI2 ZNF160 MDN1 PPP2R2A CASC3 EHBP1L1 SGMS1 EIF3E EZR PLEKHB2
RPS4Y1 RBM26 FKBP10 ANK2 SREBF2 PTTG1IP ARHGEF10 HOOK2 ADAR USP36 PMM2 FNBP4 MAP3K14 SLC1A3 TENT4A ANKRD12 EWSR1 SEC31A SP100 SLCO5A1 WDR43 DDX3Y RBM25 TNFRSF10D SMAD3

Decreased expression (100):
- PDE4D (phosphodiesterase 4D)
- HSPA5 (heat shock protein family A (Hsp70) member 5)
- ADAM10 (ADAM metallopeptidase domain 10)
- PKM (pyruvate kinase M1/2)
- IMMP2L (inner mitochondrial membrane peptidase subunit 2)
- HSP90B1 (heat shock protein 90 beta family member 1)
- VCL (vinculin)
- EML4 (EMAP like 4)
- CITED2 (Cbp/p300 interacting transactivator with ED-rich tail 2)
- SSBP2 (single stranded DNA binding protein 2)
- ERO1A (endoplasmic reticulum oxidoreductase 1 alpha)
- FOXP1 (forkhead box P1)
- GAPDH (glyceraldehyde-3-phosphate dehydrogenase)
- EGFR (epidermal growth factor receptor)
- NFAT5 (nuclear factor of activated T cells 5)
- SCD (stearoyl-CoA desaturase)
- CPED1 (cadherin like and PC-esterase domain containing 1)
- NBEA (neurobeachin)
- TJP1 (tight junction protein 1)
- MACROD2 (mono-ADP ribosylhydrolase 2)
- FNDC3B (fibronectin type III domain containing 3B)
- TXNRD1 (thioredoxin reductase 1)
- BMP10 (bone morphogenetic protein 10)
- DSTN (destrin, actin depolymerizing factor)
- MINDY2 (MINDY lysine 48 deubiquitinase 2)
- PDIA3 (protein disulfide isomerase family A member 3)
- PFN1 (profilin 1)
- DLG1 (discs large MAGUK scaffold protein 1)
- RPL34 (ribosomal protein L34)
- POTEF (POTE ankyrin domain family member F)
- RHOA (ras homolog family member A)
- DPYD (dihydropyrimidine dehydrogenase)
- RBMS3 (RNA binding motif single stranded interacting protein 3)
- MBNL1 (muscleblind like splicing regulator 1)
- SOX6 (SRY-box transcription factor 6)
- TOP2A (DNA topoisomerase II alpha)
- CALM2 (calmodulin 2)
- PHLDA1 (pleckstrin homology like domain family A member 1)
- S100A4 (S100 calcium binding protein A4)
- ZBTB20 (zinc finger and BTB domain containing 20)
- SERPINB1 (serpin family B member 1)
- RPLP1 (ribosomal protein lateral stalk subunit P1)
- ITGB1 (integrin subunit beta 1)
- TNFRSF11B (TNF receptor superfamily member 11b)
- RPLP0 (ribosomal protein lateral stalk subunit P0)
- PGK1 (phosphoglycerate kinase 1)
- SMYD3 (SET and MYND domain containing 3)
- DIAPH2 (diaphanous related formin 2)
- TAX1BP1 (Tax1 binding protein 1)
- RPL27A (ribosomal protein L27a)
- DGKH (diacylglycerol kinase eta)
- FHIT (fragile histidine triad diadenosine triphosphatase)
- VPS13B (vacuolar protein sorting 13 homolog B)
- HSPH1 (heat shock protein family H (Hsp110) member 1)
- ROCK1 (Rho associated coiled-coil containing protein kinase 1)
- TBC1D5 (TBC1 domain family member 5)
- NAMPT (nicotinamide phosphoribosyltransferase)
- SEPTIN7 (septin 7)
- CTNNA1 (catenin alpha 1)
- RAD51B (RAD51 paralog B)
- ASH1L (ASH1 like histone lysine methyltransferase)
- CDKAL1 (CDKAL1 threonylcarbamoyladenosine tRNA methylthiotransferase)
- TCF7L2 (transcription factor 7 like 2)
- CYB5B (cytochrome b5 type B)
- ACSL3 (acyl-CoA synthetase long chain family member 3)
- PDE7B (phosphodiesterase 7B)
- BBS9 (Bardet-Biedl syndrome 9)
- EXOC6B (exocyst complex component 6B)
- GLI3 (GLI family zinc finger 3)
- LOC102724023 (glutamine amidotransferase class 1 domain containing 3B)
- EXOC4 (exocyst complex component 4)
- DIAPH3 (diaphanous related formin 3)
- IRF2BP2 (interferon regulatory factor 2 binding protein 2)
- TUBA1B (tubulin alpha 1b)
- SCAPER (S-phase cyclin A associated protein in the ER)
- PIAS1 (protein inhibitor of activated STAT 1)
- ERC2 (ELKS/RAB6-interacting/CAST family member 2)
- ARL6IP1 (ARL6 interacting reticulophagy regulator 1)
- CAMKMT (calmodulin-lysine N-methyltransferase)
- GOLM2 (golgi membrane protein 2)
- FER (FER tyrosine kinase)
- NUCKS1 (nuclear casein kinase and cyclin dependent kinase substrate 1)
- QKI (QKI, KH domain containing RNA binding)
- HP1BP3 (heterochromatin protein 1 binding protein 3)
- GNB1 (G protein subunit beta 1)
- FMN1 (formin 1)
- MKLN1 (muskelin 1)
- HSPD1 (heat shock protein family D (Hsp60) member 1)
- CUX1 (cut like homeobox 1)
- MKI67 (marker of proliferation Ki-67)
- PRH1 (proline rich protein HaeIII subfamily 1)
- SDK1 (sidekick cell adhesion molecule 1)
- DUSP6 (dual specificity phosphatase 6)
- XPO1 (exportin 1)
- LDHA (lactate dehydrogenase A)
- WAC (WW domain containing adaptor with coiled-coil)
- HSPB1 (heat shock protein family B (small) member 1)
- SYNE2 (spectrin repeat containing nuclear envelope protein 2)
- ARID4B (AT-rich interaction domain 4B)
- PRUNE2 (prune homolog 2 with BCH domain)
